Gene set: CD14
Species: Homo sapiens
Database: Enrichr library LINCS L1000 CRISPR KO Consensus Sigs
Set type: genes differentially expressed after knockdown, knockout, mutation or overexpression of the named gene
Resource: https://maayanlab.cloud/sigcom-lincs/#/Download

Up-regulated or higher (249):
ABCG2, ACAT2, ADAMTS1, ADARB1, ADIRF, ADORA2B, ALCAM, ALDH4A1, ANGPT1, ANOS1, ANPEP, ANXA6, APOC1, AQP3, AQP4, ARFGAP3, ARHGEF9, ASCL1, BAMBI, BATF3, BCAM, BCHE, BIRC5, BMI1, CACNB2,
CARMIL1, CBS, CCDC47, CCND2, CCNF, CD9, CDC20, CDC42EP4, CDC7, CDKAL1, CEP70, CHEK2, CHST7, CKB, CNOT7, CNR1, COL4A3, COLEC12, COPS7A, CPE, CRIP2, CSPG5, CXCL3, CYP51A1, DACH1,
DCXR, DDHD2, DDX3Y, DEK, DIRAS3, DLGAP5, DOCK4, EBP, EIF1AY, ELP4, ERI2, ERLIN2, FABP7, FADS1, FADS2, FAIM, FAR2, FCGBP, FERMT2, FGFR3, FJX1, FKBP10, GAP43, GAS1, GFAP,
GINS1, GJA1, GLO1, GLUD1, GLUL, GMDS, GPD1L, GPM6A, GUCY1B1, HADH, HCLS1, HIC2, HLTF, HMGB3, HMGCS1, HMGN4, HMMR, HOXC10, HS2ST1, ID4, IDH2, IFT27, IGFBP2, IGFBP5, IMPACT,
ISOC2, KCNJ16, KDM5D, KIF20A, KRT19, KRT7, LAPTM5, LBR, LIFR, LMNB1, LMO4, LPL, LRBA, LSM2, LSM4, LTBP3, LYVE1, LZTFL1, MAGEA3, MAGEA6, MAP7, MAT2A, MDC1, MED24, METRN,
MKKS, MLF1, MMP12, MMP16, MPHOSPH9, MRTFB, MSMO1, MT1M, MYCL, NDUFA9, NEBL, NETO2, NFIB, NINJ2, NKX2-2, NPR3, NR2F1, NUCKS1, NUP85, OLFM1, OLR1, PAN2, PBX1, PCDH9, PCSK1,
PCYOX1L, PDE4B, PDE4D, PDLIM3, PENK, PER2, PIMREG, PIP, PLA2G2A, PLAT, PLCB1, PLEKHF2, PLPBP, POLE2, POSTN, PPOX, PPP1R2, PRIM1, PRKD3, PRMT1, PROM1, PRPF4, PRPS2, PRUNE2, PSMD10,
PSMD3, PTGER4, PTGS2, PTPRA, PTPRD, PTPRN2, PTPRO, PTX3, PXMP2, RAD23B, RARRES1, RCN1, RNF167, RPRD1A, RPS4Y1, RSAD1, SATB2, SAXO6, SCD, SCG3, SCGB1A1, SCRG1, SDC2, SDC4, SERPINE2,
SERPINF1, SERPINI1, SIK1, SIPA1L1, SLC15A2, SLC1A3, SLC25A11, SLC38A1, SMARCD2, SPARC, SPRED2, SPRY1, SPRY4, SSX2IP, SUB1, SYT17, TAF9B, TCEAL1, THY1, TIMM17B, TIMM22, TIMP3, TIPRL, TLE2, TMEM14A,
TMEM158, TMEM38B, TMT1A, TNC, TNFAIP3, TNFAIP6, TNNT1, TOX, TRAPPC3, TRIB2, TRIP13, TSPAN12, TTC19, TXLNA, UAP1, UBE2C, USP46, VCAM1, VIPR1, WT1, ZFP36L2, ZNF266, ZNF329, ZW10

Down-regulated or lower (243):
ABHD4, ADH1B, ADIPOQ, ADM, AHNAK2, AIM2, AKR1B10, ALDH1A1, ALDH2, ALDH3A1, AMDHD2, AMOTL2, ANKRD11, ANXA1, ANXA10, ANXA3, AP1S2, APOB, APOBEC3A, ARL4A, ATF3, ATP6V0C, ATP6V0D1, ATP8B1, AZGP1,
BANK1, BIRC7, BMP4, CALML3, CALML5, CAP2, CAV1, CCNG1, CCR7, CD19, CD55, CD79B, CD99, CDA, CDKN1A, CDSN, CFH, CHAC1, CKS2, CLC, CLEC2B, CLTB, CNIH4, COL14A1, COPS5,
CRCT1, CRISP3, CSRP2, CST6, CST7, CSTB, CTSA, CXCL14, CYB5R1, CYB5R2, DCT, DDIT3, DDX21, DEFB1, DEFB4A, DKK1, DSG1, DSG3, DUOX2, DYSF, ECM1, EGR1, EIF3A, EIF5, ELANE,
ELL2, EPB41L3, EPHA2, EPHX1, ESR1, F13A1, F2RL1, F5, FABP5, FBLN1, FBXW12, FCN1, FGA, FGF13, FGF9, FILIP1L, FIS1, FKBP11, FLG, FOXO1, FRZB, FZD2, G0S2, GCNT3, GIMAP4,
GLRX, GNG11, GPRC5A, GULP1, HAL, HERPUD1, HHEX, HOMER2, HOXC6, HSPA1A, HSPA5, HSPA6, HSPB1, HSPB8, HSPG2, HTR2B, IER5, IFI27, IFI44L, IGF2R, IL1RN, IL32, ISG15, IVL, JCHAIN,
KLK13, KRT1, KRT15, KRT16, LAD1, LCN2, LEF1, LGALS3BP, LSM5, LY6D, LY96, LYN, LYPD3, LYST, MAFB, MBP, MDM2, MET, MID1IP1, MLXIP, MNDA, MPO, MSRB1, MVP, MX1,
NELL2, NFATC3, NPIPA1, NPIPB3, NT5C2, NUDT9, NVL, OAS1, OFD1, OPHN1, ORM1, PDZK1IP1, PERP, PGD, PHLDA1, PHLDA3, PLAAT3, PLCXD1, PLIN1, PLK2, PLOD1, PMEPA1, POU2AF1, PPFIBP2, PRSS3,
PYCARD, RAB38, RALB, RAP2B, RBP4, REC8, RGS5, RHBDF1, RHCG, RHOD, RNPS1, RPS27L, RRAGA, RSRC2, RTN4, RUFY3, S100A10, S100A11, S100A12, S100A7, S100A8, S100A9, SAMD9, SCD5, SERINC5,
SERPINA1, SERPINA5, SERPINB3, SERPINB4, SERPINB9, SFRP1, SLC2A1, SLC3A2, SLC7A11, SLC7A7, SLURP1, SOX17, SPIB, SPINK1, SPINK5, SPRR1A, SPRR1B, SPRR2B, SPRR3, SQSTM1, SRC, SSBP2, STC2, STMN2, STX3,
SULT1C2, TAC1, TALDO1, TCL1A, TEX10, TFF2, TLR4, TNFSF10, TRIM22, TSC22D2, TTR, TXN, USP9X, VLDLR, WASHC4, ZFAND5, ZNF160, ZNF721
